Set: CPC006 SNGM 6H-BRD-K25737009-40.0
Species: Homo sapiens
Database: Enrichr library LINCS L1000 Chem Pert
Set type: genes differentially expressed after treatment with a drug or compound
Resource: https://clue.io/

Up-regulated or higher (59):
AAGAB, ACTG1, APEH, APMAP, ARHGAP28, BAZ2A, BEST2, C11orf71, CA14, CACNA1I, CACNG5, CCDC59, CDK10, CEP57, CEP85, CIB2, CTRB2, DICER1, DTNA, ECEL1, ECM1, EDA, EIF4E, FAM149B1, FAM234B,
GNAI3, HNF4G, HOMER2, HSP90B1, HYAL4, IFT22, IKZF1, KIF5C, KLC2, LPGAT1, MAP2K2, MEIS3P1, MTMR7, MYO1F, NBR1, NCR3, NUSAP1, ODAD2, PIN1P1, POU3F2, PPP6R1, PRCP, PRL, PSIP1, PTK2B,
PTMA, PTPN21, RC3H2, RTN3, SRCAP, TSPOAP1, UBE2C, UBQLN2, VIPAS39

Down-regulated or lower (88):
ABCF3 ABCG1 ABHD2 ACO2 ADAMTS9 ADM AFF3 AGGF1 AGPAT1 ALX3 ANK1 APOE ASCL1 ASGR2 ASPH BAMBI BLTP1 BRD3OS CA4 CALM1 CASP3 CAST CCND1 CD300A CD55
COLGALT2 COPB2 COPE CPOX CRB1 DBP DDB2 DHRS2 DRD1 DSCR4 DSP DUSP3 EGFR EHD2 ELAVL4 ELK4 EPHX2 FAM135A FAM184A G3BP2 GPAA1 GPD2 GRN H2BC8 HDAC6
HTR2C IER3 IFT81 KDSR KLF3-AS1 LAMB4 LHX1 LIN7A LINC01565 LSM14A MFNG NOSIP NR2E3 NR4A3 NUS1P3 OGT PIK3C2B PPP1CA PPWD1 PVR PVRIG RECK RFX5 RUVBL1 RXYLT1
SGF29 SINHCAF SLC37A4 SMYD3 SNX13 SUGCT TEAD3 TIMCC TIMM17B TMEM109 TP53BP1 ZNF821 ZNF83
